Set: GSE68156_0_v_4_dextran_mouse
Species: Mus musculus (genes given as human orthologs)
Database: Harmonizome dataset RummaGEO Drug Perturbation Signatures
Description: colon wt dss strain c57bl/6 vilcre dextran sulfate sodium vs colon tg dss strain c57bl/6 vilcre cmvcanrf2 dextran sulfate sodium (RummaGEO, )
Study: GSE68156
Link: https://rummageo.com/term-search?q=GSE68156
Set type: drug perturbation
Association: gene-drug perturbation associations by differential expression of gene following drug perturbation
Measurement: gene expression by RNA-seq

Increased expression (5):
- ABCC2 (ATP binding cassette subfamily C member 2)
- GCLC (glutamate-cysteine ligase catalytic subunit)
- IL36G (interleukin 36 gamma)
- SERPINB11 (serpin family B member 11)
- SLC7A11 (solute carrier family 7 member 11)
